Organism: Mus musculus
Source: Enrichr library RNAseq Automatic GEO Signatures Mouse
Set type: genes differentially expressed between conditions of a GEO RNA-seq study

Up-regulated or higher (250):
1700025G04Rik, Acss1, Acta1, Acta2, Actn1, Adam11, Adam19, Adam22, Adamts5, Adamtsl1, Adamtsl2, Adcy1, Adcy7, Ago2, Amhr2, Angptl2, Ankrd1, Apoe, Aqp4, Arap2, Arhgap1, Arhgap20, Arhgap31, Arhgef4, Aspn,
Ass1, Atp11a, AW551984, Axl, Bace2, Bicc1, Bmp10, Ccdc141, Ccn4, Ccnd2, Cd63, Cdh11, Cdh13, Cfh, Cltc, Clu, Cnn1, Col11a1, Col3a1, Colec12, Colgalt1, Corin, Coxfa4l2, Csrp1, Cst3,
Ctsl, Cttn, Cyria, Daam2, Dapk1, Dcn, Ddn, Dipk2a, Diras2, Dse, Dusp18, Dyrk2, Efhd2, Eno2, Enpp6, Epb41l3, Epha7, Ephx1, Ermard, Esrrb, Etv1, Etv5, Fam114a1, Fgfr1, Fgl2,
Fhad1, Fkbp9, Fmn2, Fndc1, Fndc3c1, Fras1, Frem1, Fuca2, Gaa, Gabra4, Gbp6, Gga2, Glo1-ps, Gm4294, Golgb1, Golm1, Gpc4, Grk3, Gstm2, Gucy1b1, Gyg1, Hectd2, Hif1a, Hip1, Hmcn1,
Hmga1b, Cpd, Il13ra1, Irag1, Itga9, Itgav, Itgb1, Itgb5, Itm2a, Kcnh7, Kdelr3, Kif1a, Kirrel1, Krt19, Krt8, Lacc1, Lama2, Lama3, Lamc1, Lamc2, Lgals1, Lgi2, Lhfpl2, Loxl2, Lpp,
Maged1, Mapk4, Masp1, Mest, Mgarp, Mical1, Mn1, Morc4, Morf4l2, Mpped2, Mthfr, Myl1, Myl7, Mylk4, Ndnf, Nedd4l, Nek6, Nes, Nkd1, Npnt, Nppa, Npr3, Npy1r, Nrg1, Nrk,
Ntf3, Ntm, Ogn, Otub2, Otud1, P4hb, Pacsin3, Parm1, Pcyox1, Pdgfra, Pdia6, Pdlim3, Peg3, Pgm5, Plagl1, Plekha6, Plod2, Ppfia1, Ppfibp1, Prkab2, Prkar1a, Ptgfrn, Ptpn13, Ptprj, Qpct,
Rasgef1b, Rassf5, Rcn1, Rcn3, Rgs2, Rhobtb1, Rnps1-ps, Robo1, Rps2-ps10, Rps6ka2, Rrbp1, Rxfp1, Sec23a, Sema3a, Sema5a, Serpinb6b, Serpine2, Sfr1, Sgcb, Sh3d19, Shank2, Sipa1l1, Slc16a2, Slc16a3, Slc16a6,
Slc38a5, Slc39a11, Slc9a9, Slit2, Snd1, Sorl1, Sort1, Sparc, Spart, Spats2l, Sphkap, Spock3, Spon1, Spon2, Spred1, Spta1, Srpx2, Stox2, Stt3a, Sulf1, Svep1, Tead1, Tgfb2, Tgfb3, Thbs3,
Thbs4, Thsd7a, Tm4sf1, Tmem100, Tmem108, Trim47, Tsc22d3, Tspan2, Ttc12, Ttc39a, Tulp4, Txndc5, Ubxn10, Unc13c, Usp29, Vcan, Wif1, Wscd2, Zbtb8b, Zdbf2, Zfp110, Zfp275, Zfp9, Zim1, Zkscan2

Down-regulated or lower (250):
Foxred1, Ndufs2, Atp5po, Aco2, Uqcrc2, Mdh1, Cox6b1, Kcnq1, Ndufb7, Ogdh, Actr3b, Dnajc15, Oplah, Kif16b, Gsto1, Ndufc2, Got1, Mpc2, Coq9, Sdhd, Nudt19, Ghitm, Tmem44, Suclg1, Dlat,
Cox5b, Trak2, Rtn4ip1, Gfm1, Sirt3, Acsl3, Pyurf, Fastkd1, Vdac1, Ndufa1, Mpc1, Tmem35a, Rbpms2, Trp53inp2, Ppp1r14b, Hadha, Gm29216, mt-Co1, Ezr, Sod2, Acsl1, Uqcrh, Uqcr10, Uqcr11, Homer2,
Cox7a1, Ndufv1, Cox4i1, Clybl, Aifm1, Atp5mg, Dmac2, Myh7b, Gm28437, Epn3, Upp1, Atp5f1c, Eci1, mt-Cytb, Glrx, Efnb3, Ndrg2, Cox10, Hccs, Ndrg4, Ndufb10, Uqcrc1, Plekhh1, Sdhc, Mdh2,
Kcnn1, Dsp, Prkaca, Mrps9, Nipsnap2, Gpsm1, Hsdl2, Hopx, Ecsit, Ndufa5, Slc25a13, Cacna1h, Ndufb4, Mrpl42, Cox7a2, Ppp1r3a, Atp5mf, Vdac2, Fuom, Uqcrb, Mfn1, Sdhb, Plekhb2, Ckmt2, Eef1a2,
Shmt1, Slc25a3, Impa2, Fh1, Tmem50b, Gm28661, Cox5a, Tufm, Atp1a2, Atp5f1e, Pdhb, Rnf128, Ndufs1, BC034090, Cox6a2, Ptcd3, Ampd3, Gm10053, Cycs, Atp5mj, Ak1, S100a1, Tnni3, Slc4a3, Pygm, Wdr72,
Sbk1, Oxa1l, Prdx3, Utp14b, Psmb10, Trim2, Acads, Dlst, Acadvl, Alpk2, Rgs5, Got2, Uqcrfs1, Gys1, Cecr2, Acat1, Atp5mc3, Acot11, Slc25a19, Uqcc1, Hadh, Sdha, Cluh, Fahd1, Apoo,
Cox7b, Ndufs7, Uqcrq, Slc25a12, mt-Co2, mt-Nd1, Ptges2, Myzap, Etfdh, Phyh, Entpd5, Atp5me, Cnih4, Cs, Cox6c, Coxfa4, Perm1, Coq8a, Ndufaf4, Fabp3, Ndufa8, Idh3a, Hspa9, Ybx2, Fbxo44,
Ndufb9, Atp5mc1, Miga2, Ndufa13, Mims1, Ndufa9, Ntn1, Immt, Idh3b, Slc12a7, Cpt1b, Aldh5a1, Clip4, Ndufb8, Slc25a4, Ank2, Coq5, Pdha1, Fndc5, Chchd3, Cox6a1, Ldhb, mt-Atp6, Ndufb5, mt-Nd2,
Ndufab1, Acacb, Pitpnm1, Acadm, Ppif, Slc25a5, Lrpprc, Atp5pd, Etfa, Mrps35, Atp5pb, Phf24, Slc25a11, Cyc1, Gatd3a, Alas1, Atp5f1a, Hadhb, Mb, Ndufv2, Pdk4, Prdx2, Garem1, Sucla2, Grsf1,
Ush1c, Idh3g, Acaa2, Stard7, Atp5f1d, Pptc7, Idh2, Mtx2, Ndufc1, Ndufa10, Ndufs3, Spsb4, Aldh1b1, Bri3bp, Ndufs4, Mcrip2, Dok7, Atp5f1b, Fam81a, Chchd10, Txnip, Map1a, Obscn, Gm28438

Set: E17 Specific-Estrogen-Related Erra 5-Cre GSE113761 1
Study: GSE113761
